Organism: Homo sapiens
Source: Enrichr library LINCS L1000 Chem Pert
Set type: genes differentially expressed after treatment with a drug or compound
Resource: https://clue.io/

Up-regulated or higher (61):
EPAS1, ACOT7, EIF4EBP1, SLC38A2, HMOX1, CCDC92, NQO1, EMX2, FZD2, NUDCD3, MTHFD2, VAT1, VDAC1, ATF4, SARS1, AARS1, PMAIP1, STC2, IFITM1, ENPP2, YARS1, AMIGO2, IFITM2, CHAC1, IDO1,
CHMP6, CDKN1A, COL3A1, PSAP, INPP4B, PHGDH, CEBPG, TRIB3, CEBPB, TSPAN4, SLC43A3, ANPEP, SLC7A11, PSAT1, NOTCH1, SLC7A7, CALCOCO2, IARS1, SLC1A4, TSC22D3, MME, IFITM3, DDIT4, ACTA2, ARMCX1,
PCK2, CLIC4, ARHGEF2, SLC3A2, ADIRF, GPNMB, ALDH2, XBP1, GARS1, ASNS, IMPA2

Down-regulated or lower (66):
AHSG, ALDH1A3, APOD, ARHGEF3, BHLHE40, BHLHE41, BNIP3, C3, CADM1, CCL2, CD24, CD74, CKB, CLEC2B, CSGALNACT1, CXCL8, DHCR24, DPYSL3, ENC1, EPHA3, FAM162A, FGFR3, GEM, GNAS, GPRC5A,
HMGCS1, IDI1, IGFBP3, IGFBP5, INSIG1, ISG15, ITGB7, ITPR1, LEF1, LYZ, MAL, MAPK13, MLF1, MMP10, MMP7, MOK, MSMB, NELL1, NKX3-1, NPAS2, PBX3, PGM1, PLA2G2A, PLAT, PSD3,
RNASET2, S100A7, SDC2, SERPINE2, SFRP1, SIK1, SMAD3, SPON1, STAR, TGM2, TM4SF1, TMEM100, TMEM45A, TSPAN8, VCAN, WWTR1

Set: LJP005 HA1E 24H-neratinib-3.33
